# crizotinib_COLO 205

Organism: Homo sapiens
Source: Harmonizome dataset Tahoe Therapeutics Tahoe 100M Perturbation Atlas
Set type: drug perturbation
Association: gene-drug perturbation associations by differential expression of gene following drug perturbation
Measurement: gene expression by RNA-seq

crizotinib perturbation in COLO 205 cell line (Tahoe Therapeutics)

Increased expression (100):
BTBD9, SCD, DSCAM, MGAT5, PHF3, LMO7, DNAJC15, SPTBN1, MACC1, PAN3, AGAP1, KIF16B, ZNF292, ANKRD10, VMP1, RBM39, LPP, ZMYM2, SYNE2, IGF1R, SMAD3, GCLC, PTPRJ, SBF2, SIPA1L2,
GOLGB1, UBR2, FNIP2, RALGAPA2, UBR5, ELOF1, MLPH, GBE1, GULP1, STK24, ARHGEF12, MED13L, SERINC5, N4BP2L2, NR6A1, ERBIN, NF1, TRIO, OGA, DYRK1A, BIRC6, RAD51B, CTNNA1, CTNND1, ZBTB20,
PCCA, DUSP10, RAB7A, SHB, NEBL, SPATA13, APP, BCLAF1, GMDS, PPP6R3, RERE, AKAP13, MYH9, ATXN1, IGF2R, SLK, PATJ, SLC20A1, IGF2BP2, MARCHF6, ZSWIM6, RBM26, BICRAL, ARFGEF2, RB1CC1,
BACE2, CEMIP2, RAB1A, TJP1, KDM4C, PELI2, ATP11A, ANKRD11, USP9X, RBM33, RICTOR, FNDC3B, CYP3A5, JMJD1C, PMM2, JAK1, SUCO, DIAPH1, RPS6KA3, KDM6A, CEP95, PPARGC1A, TM9SF3, SAMD4A, PARP4

Decreased expression (100):
HSP90B1, GAPDH, LCN2, PTMA, B2M, HLA-B, PDIA3, TXNIP, P4HB, IFI6, EPSTI1, EGR1, MT2A, TPT1, FTL, PERP, ATP1B1, ZMYND8, RHOBTB3, ZFP36L1, PKM, LOC112694756, HLA-A, P4HA1, LOC102724023,
HLA-E, C6orf132, KRT19, HSPA5, S100A10, TMSB10, IFI27, H1-0, PABPC1, TOP2A, POTEF, GPRC5A, IRF1, RPLP1, UBC, RPL35A, ABLIM1, TPI1, SLC12A2, S100A6, H3-3B, CALR, VDAC1, MT1X, FOS,
NUCKS1, EIF1, RPL23, PTBP3, PHLDA1, NUCB2, HLA-C, PPDPF, EFNB2, LDHA, STAT1, RPS19, PGK1, ATP2C2, CTSD, AGR2, LY6E, CST3, ENO1, GNAS, MKI67, TMPRSS4, CSTB, SMC4, PCK1,
IFITM3, LGALS3BP, EPHB2, GPX2, S100A9, CXXC5, SORBS1, CTSB, MX2, UQCRB, RUNX1, MLEC, ELF3, XAF1, HSP90AA1, FTH1, TUBA1B, ADM, TOB1, UBE2B, RPL19, PPIB, EHF, NEDD9, DDX60
